Organism: Homo sapiens
Source: Enrichr library LINCS L1000 Chem Pert
Set type: genes differentially expressed after treatment with a drug or compound
Resource: https://clue.io/

Up-regulated or higher (93):
CAV2, TACC2, APOE, IL4R, IL6ST, COL1A1, ACAN, CORT, DPT, CDKN2D, ARIH1, HSD17B11, BDH2, FOXRED2, CDK4, BCR, ATP5F1D, EPOR, PLS1, SNCA, NR2F6, DMWD, KIF2C, SLC14A2, CTBP1,
RARB, DPM2, CORIN, FAM20B, ST3GAL6, SYK, APEH, ATXN10, GTSE1, CHRNA9, ACTG1, YJU2, CAV1, CD6, PNLIPRP2, NPFFR1, AKR1B1, UFM1, CHRDL1, DDX28, VWA7, MAIP1, EDA, ALDH3A2, ASRGL1,
ALDH3A1, ITGA4, RAP1GAP, BIRC3, CPS1-IT1, DNMT3L, CEP72, CTRB2, AKR1C2, WIPI1, GREM2, CPA4, GYS1, CYP51A1, AKT1, SOX11, CROCC, POU5F1P4, GTPBP1, CNKSR1, GDI2, ATXN1, RHO, EMC7, PTK2B,
GRID2, CASP1, PPP2R3C, CCL25, CT62, C5, RBM15B, EDEM3, RFC5, DDX18, ITGB3, CNDP2, SMC1A, ANP32A, ACTL7A, CHEK1, ADH1B, MPIG6B

Down-regulated or lower (73):
- AASS (aminoadipate-semialdehyde synthase)
- ACTR5 (actin related protein 5)
- ADAM5 (ADAM metallopeptidase domain 5 (pseudogene))
- ADRA1A (adrenoceptor alpha 1A)
- AGGF1 (angiogenic factor with G-patch and FHA domains 1)
- AGK (acylglycerol kinase)
- AMD1 (adenosylmethionine decarboxylase 1)
- ANKRA2 (ankyrin repeat family A member 2)
- ANO10 (anoctamin 10)
- ARL1 (ARF like GTPase 1)
- ATP8B4 (ATPase phospholipid transporting 8B4 (putative))
- BAIAP2 (BAR/IMD domain containing adaptor protein 2)
- BMP7 (bone morphogenetic protein 7)
- C14orf93 (chromosome 14 open reading frame 93)
- CADM4 (cell adhesion molecule 4)
- CALM1 (calmodulin 1)
- CAPNS1 (calpain small subunit 1)
- CD164 (CD164 molecule)
- CD80 (CD80 molecule)
- CDC16 (cell division cycle 16)
- CDC27 (cell division cycle 27)
- CENPA (centromere protein A)
- CNOT4 (CCR4-NOT transcription complex subunit 4)
- COX7A2 (cytochrome c oxidase subunit 7A2)
- CREBBP (CREB binding lysine acetyltransferase)
- CRISP3 (cysteine rich secretory protein 3)
- CRYBB1 (crystallin beta B1)
- CTSE (cathepsin E)
- DEGS1 (delta 4-desaturase, sphingolipid 1)
- DNAH6 (dynein axonemal heavy chain 6)
- DNAJC1 (DnaJ heat shock protein family (Hsp40) member C1)
- DYRK1B (dual specificity tyrosine phosphorylation regulated kinase 1B)
- EIF4EBP1 (eukaryotic translation initiation factor 4E binding protein 1)
- EIF4G1 (eukaryotic translation initiation factor 4 gamma 1)
- EPS8L2 (EPS8 signaling adaptor L2)
- FERMT2 (FERM domain containing kindlin 2)
- FEV (FEV transcription factor, ETS family member)
- FGFR3 (fibroblast growth factor receptor 3)
- FLAD1 (flavin adenine dinucleotide synthetase 1)
- GAPDH (glyceraldehyde-3-phosphate dehydrogenase)
- GFI1B (growth factor independent 1B transcriptional repressor)
- GRN (granulin precursor)
- ID4 (inhibitor of DNA binding 4)
- IL16 (interleukin 16)
- KCND3 (potassium voltage-gated channel subfamily D member 3)
- KCNJ12 (potassium inwardly rectifying channel subfamily J member 12)
- KCNQ1 (potassium voltage-gated channel subfamily Q member 1)
- KLF9 (KLF transcription factor 9)
- LINC01565 (long independently transcribed non-coding RNA 1565)
- LOC440434
- LOC440792
- MAPKAPK2 (MAPK activated protein kinase 2)
- METTL4 (methyltransferase 4, N6-adenosine)
- MYO1F (myosin IF)
- NQO1 (NAD(P)H quinone dehydrogenase 1)
- NUS1P3 (NUS1 pseudogene 3)
- ODR4 (odr-4 GPCR localization factor homolog)
- OXCT1 (3-oxoacid CoA-transferase 1)
- OXSM (3-oxoacyl-ACP synthase, mitochondrial)
- P4HA2 (prolyl 4-hydroxylase subunit alpha 2)
- PAFAH1B3 (platelet activating factor acetylhydrolase 1b catalytic subunit 3)
- PGGT1B (protein geranylgeranyltransferase type I subunit beta)
- PLPP1 (phospholipid phosphatase 1)
- POLG2 (DNA polymerase gamma 2, accessory subunit)
- RPAP1 (RNA polymerase II associated protein 1)
- SNHG20 (small nucleolar RNA host gene 20)
- SPAG7 (sperm associated antigen 7)
- STK39 (serine/threonine kinase 39)
- TIMM17B (translocase of inner mitochondrial membrane 17B)
- ZC2HC1C (zinc finger C2HC-type containing 1C)
- ZNF451 (zinc finger protein 451)
- ZNHIT3 (zinc finger HIT-type containing 3)
- ZSCAN16 (zinc finger and SCAN domain containing 16)

Set: CPC013 PC3 24H-s1057-10.0
